Gene set: GSE182680,GSE182683 10 V 8 DEXAMETHASONE HUMAN
Species: Homo sapiens
Database: Enrichr library RummaGEO DrugPerturbations 2025
Study: GSE182680, GSE182683
Set type: genes differentially expressed after treatment with a drug or compound
Resource: https://rummageo.com/

Up-regulated or higher (288):
ABCC1 ABL1 ABLIM1 ACIN1 ADGRE5 ADGRG1 AK4 AKAP13 ALDOC AMPD2 ANKZF1 ANP32B AP2A2 AP3D1 ARAP1 ARCN1 ARHGEF18 ARHGEF3 ARHGEF7 ARRDC3 ATP6AP1 ATP8B3 AURKB BAZ2A BCL2L11
BCL9 BRD8 BTN3A2 CALCOCO1 CAPZB CCNB1 CCNB2 CD1E CD244 CD7 CD79A CDC25B CDH4 CDK9 CES4A CHST2 CNOT11 CNTROB CROCC CRTAP CTC1 CTDNEP1 CTR9 CUL7 CUX1
DAZAP2 DCAF5 DCAF7 DCAF8 DDX17 DDX23 DDX39B DDX42 DHX16 DHX40 DIAPH1 DLGAP4 DNTT DYNLL1 EEF1B2 EEF1G EEPD1 EFTUD2 EIF2AK1 EIF2B1 EIF4A3 EIF5B ELL ENO1 ENO2
ETS1 EXOC3 EXOC7 FADS2 FAF2 FAM168A FASTK FBXO21 FKBP5 FLII FLOT2 FUS GALNT2 GGA3 GIGYF2 GIMAP6 GIMAP8 GMEB2 GMIP GNAI2 GNB1 GNPDA1 GOLGA3 GOLGA8A GOLGA8B
GPR157 GRAMD4 GTF2F1 GTPBP6 GTSE1 H3-3B HADHA HDAC6 HDGF HNRNPA1 HNRNPA3 HNRNPH2 HNRNPH3 HNRNPM HNRNPUL2 HSPE1 IGBP1 IGF2R IGFBP2 IGSF9B IL32 IL7R INTS1 IP6K2 IPO5
IQCE IQSEC1 ISG20 ITGAL JAK1 KAT5 KCNAB2 KDM3A KIFC2 LENG8 LIMS2 LMBR1 LOC112694756 LRCH4 LSP1 LTBP3 MAGI1 MAP4K1 MARCHF8 MARF1 MATCAP1 METAP1 MFAP1 MINK1 MKRN1
MORF4L1 MSN MTMR4 MYH9 MYO1B NAT10 NBR1 NCAPD2 NCKAP1L NELFCD NONO NOTCH3 NSA2 NUCB1 NUDT19 NUP205 NXPE3 OGT OS9 OSBP OSBPL5 OSBPL7 PACS1 PACSIN1 PARP1
PBX2 PCBP1 PCED1A PCMTD2 PDAP1 PECAM1 PFKP PGK1 PHF19 PIP4K2C PITPNA PKM PLCB2 PLK1 POLDIP3 POLR1D PPIL2 PPP2R5D PRKCA PTPN11 RAB1B RAB5B RABL3 RAVER1 RBL2
RCOR1 RGPD3 RIPOR2 RMDN1 RPL12 RPL17-C18orf32 RPL19 RPL23 RPL27A RPL41 RPL6 RPS15A RPS27 RPS6 RSL1D1 RSL24D1 SBK1 SCCPDH SCD SEC31B SEPTIN8 SEPTIN9 SF1 SF3A3 SF3B2
SKP1 SLC9A8 SLFN13 SMAP2 SMARCB1 SNRNP200 SNRPA1 SON SPG7 SPTAN1 SRP68 SRSF5 SSBP1 SSH2 STAT6 STIM1 STX16 SUGP2 SUPT5H SYNRG TAC4 TACC3 TAGAP TBC1D4 TBC1D9B
TCAF1 TERF2 TFRC TLE3 TLN1 TMEM254 TMEM259 TMEM94 TNFSF8 TNRC6C TPD52L2 TPI1 TRAPPC1 TRIM8 TRIP12 TYMS UBE2J1 UBE3B UBE4A UBN1 UFSP2 ULK1 UPF3A USF2 USP24
VAMP2 VPS26B WASF2 WBP2 XPNPEP2 YTHDC1 ZBED4 ZDHHC18 ZFYVE1 ZMAT2 ZNF12 ZNF160 ZNF827

Down-regulated or lower (367):
HELLS, PSAT1, OR7D2, SLC1A4, MCM7, SARS1, ZNF233, SGK1, TRARG1, KIAA1328, GPT2, SLC43A1, SPEF2, MORC4, MAFB, PCDH11X, RNF217, NOSTRIN, C15orf40, CMPK2, IER5, ZBTB8B, WDR76, TAFA2, JUN,
DIAPH2, INKA2, PCDH10, KALRN, DMD, AKT3, NIBAN1, ANKRD36C, AUTS2, TAS2R30, CCDC15, RND3, AARD, ATP4B, SLC2A5, PACSIN3, LCOR, LY9, NAV3, TSPYL2, H2AC6, MOCOS, MMS22L, PLEKHA5, ERVW-1,
H3-7, HERC5, ATP10B, FASN, ZNF662, MSH6, ID1, CCDC30, GARS1, MCF2L2, ARHGAP10, IARS1, AHI1, PTPRE, IER3, TRAF3IP2, HAX1, FBXL2, CXCR6, DPF3, DISP3, DENND2D, CFAP97D1, SLC1A6, GASK1A,
LRP8, LAMB1, PHLDA3, ENC1, FGD6, ARAP2, FOXL2NB, NEB, EIF2S2, IFTAP, PLN, FAM228B, EXOC3L4, ZNF704, ERN1, SGCE, ETV5, EMP2, BRIP1, BATF3, LYL1, BCAT1, FFAR2, TBC1D16, CIITA,
A4GALT, H1-2, ASCC3, PIEZO2, TARS1, GJA1, SIGLEC6, BACE2, C5AR2, ADAMTS17, NOPCHAP1, KLB, TBC1D9, MTHFD1L, YARS1, ORC6, FANCL, PLAT, RPS6KA5, POU5F2, CPLANE1, SOD2, SLC3A2, SHMT2, OR5H14,
STON2, TIGD1, GNAI1, TRNT1, PTGR1, GPR171, DDB2, GAB2, MTHFD2, ADAM9, EPHA7, CDC6, SBF2, BCL11A, SHC4, SHROOM4, SCUBE3, SLC7A11, OR2AG1, DAPK2, MAPK10, LONRF2, VCAN, COXFA4L2, SUPT20HL2,
RPS17, STS, SLC6A15, CD38, ALDH2, TMEM26, CLPB, CTSH, TNFSF9, SLC22A25, PLEKHH1, SULT1B1, SESN2, PXK, GPR22, KIF21B, RAB26, H3C7, ZBED2, KY, PYCR1, ZNF460, XPOT, S1PR3, ADAMTSL3,
SLC7A1, MARS1, MDM2, GSDME, VRK1, PPP1R3G, LRRC75A, KDM5B, SLC28A2, FAM241A, CENPP, TBC1D31, MTMR7, VTI1A, CEBPG, ULBP1, CACNA1A, GREB1L, NFIA, FANCA, TC2N, KIFC3, TSHR, SNAP25, SYNE2,
PHGDH, PTGFRN, INSYN2B, LRRN4, SCN8A, CC2D2A, MTNR1A, C2CD3, ARPP21, LOC102724023, TLE4, NEDD4, ANKS6, ADM2, OR4F17, PELO, MYB, PTGIS, STARD9, RNF152, TRPC5, ELMO1, SHISA9, TMEM268, ACOT11,
SMIM5, SERPINB6, RGS7, CYB5A, NMNAT3, CARS1, ATF5, JDP2, ANXA3, FAXDC2, ASS1, PTRH2, MYLK3, MACC1, ACOT9, ECHDC2, CNOT6, ZNF774, TTR, RELL1, MOGAT3, ITPR1, ERBB3, RAB3IP, ALS2,
H4C15, FSD2, GUCY1A2, MCM10, ANKRD33B, RBPMS, FLT1, SFMBT2, ZFHX3, MYH11, C20orf144, KCNC4, RSPH9, MDGA1, HDAC9, EIF4EBP1, ZNF534, PLPP5, CNTLN, ACBD6, WTIP, CDH15, CRACD, EHD4, AARS1,
C5, PPM1D, AEN, B4GALNT1, CHRDL1, H2BC15, AFG2A, EID3, ABCA9, BLOC1S6, ZNF442, RTTN, MGA, E2F1, ZNF519, ATXN2, MCTS2, MCM8, MIPOL1, PLXNA2, ANKRD36, RASGEF1B, DDIT3, CSTL1, SETD7,
MANSC1, ANGPT2, PCK2, STK24, PMAIP1, ZNF70, ZNF726, FGFRL1, CRX, SLC1A5, PPFIBP1, FOSB, ZC2HC1C, NUP35, TMEM212, ZNF90, NANOS1, ZNF718, OR2AT4, FICD, CCDC122, EPHA6, SP8, WDR17, GBP5,
IRS2, ATP8B1, JCAD, TRIB3, TMEM35A, FAM114A1, KCNK12, KLRD1, PDE4DIP, NKAIN3, OR5AS1, FRK, TULP4, BBC3, DUSP6, PPP2R3A, PPP1R15A, PLEKHH2, FRMD5, ACTA2, XRCC2, AFF2, CCDC7, CDPF1, ADGRF1,
CSKMT, SLC6A9, SLC7A5, TM6SF1, HPSE, RBM15, PPIL6, OR14J1, CFAP92, GREM1, P2RY14, FGFR1, MAPT, ATF3, DISP2, SNAI1, OR6J1
